# BRD-K21680192_mitoxantrone_MCF10A_24_h_0.04_um

Organism: Homo sapiens
Source: Harmonizome dataset LINCS L1000 CMAP Signatures of Differentially Expressed Genes for Small Molecules
Set type: small molecule perturbation
Association: gene-small molecule associations by differential expression of gene following small molecule perturbation
Measurement: gene expression by L1000 assay

Increased expression (68):
- 1060P11.3
- ABCG2 (ATP binding cassette subfamily G member 2 (JR blood group))
- ACP5 (acid phosphatase 5, tartrate resistant)
- AKR1B10 (aldo-keto reductase family 1 member B10)
- ANXA4 (annexin A4)
- APOC1 (apolipoprotein C1)
- APOE (apolipoprotein E)
- AQP3 (aquaporin 3 (Gill blood group))
- BEX1 (brain expressed X-linked 1)
- BTG2 (BTG anti-proliferation factor 2)
- CCL20 (C-C motif chemokine ligand 20)
- CDKN1A (cyclin dependent kinase inhibitor 1A)
- CES1 (carboxylesterase 1)
- CFB (complement factor B)
- CHST1 (carbohydrate sulfotransferase 1)
- CLCA2 (chloride channel accessory 2)
- CSTA (cystatin A)
- CTSE (cathepsin E)
- DDB2 (damage specific DNA binding protein 2)
- DUSP10 (dual specificity phosphatase 10)
- EEF1A2 (eukaryotic translation elongation factor 1 alpha 2)
- FAS (Fas cell surface death receptor)
- FDXR (ferredoxin reductase)
- FGFR3 (fibroblast growth factor receptor 3)
- GDF15 (growth differentiation factor 15)
- GM2A (ganglioside GM2 activator)
- GPER1 (G protein-coupled estrogen receptor 1)
- GRB7 (growth factor receptor bound protein 7)
- H1-2 (H1.2 linker histone, cluster member)
- H2AC6 (H2A clustered histone 6)
- H2BC12 (H2B clustered histone 12)
- H2BC5 (H2B clustered histone 5)
- IER5 (immediate early response 5)
- JCHAIN (joining chain of multimeric IgA and IgM)
- KCNMA1 (potassium calcium-activated channel subfamily M alpha 1)
- KRT13 (keratin 13)
- KRT14 (keratin 14)
- KRT15 (keratin 15)
- KRT6A (keratin 6A)
- KYNU (kynureninase)
- LMO2 (LIM domain only 2)
- LY96 (lymphocyte antigen 96)
- MAGEA3 (MAGE family member A3)
- MAGEA6 (MAGE family member A6)
- MAN2B1 (mannosidase alpha class 2B member 1)
- MDK (midkine)
- MME (membrane metalloendopeptidase)
- MUC4 (mucin 4, cell surface associated)
- OSBPL3 (oxysterol binding protein like 3)
- PLK2 (polo like kinase 2)
- PLXNB2 (plexin B2)
- PSAP (prosaposin)
- RPS27L (ribosomal protein S27 like)
- S100A4 (S100 calcium binding protein A4)
- SDC1 (syndecan 1)
- SERPINA1 (serpin family A member 1)
- SERPINA5 (serpin family A member 5)
- SLC1A1 (solute carrier family 1 member 1)
- SLCO3A1 (solute carrier organic anion transporter family member 3A1)
- SLPI (secretory leukocyte peptidase inhibitor)
- SPRED2 (sprouty related EVH1 domain containing 2)
- STC1 (stanniocalcin 1)
- STS (steroid sulfatase)
- TMT1A (thiol methyltransferase 1A)
- TNFRSF10B (TNF receptor superfamily member 10b)
- TP53I3 (tumor protein p53 inducible protein 3)
- TRIM22 (tripartite motif containing 22)
- ZMAT3 (zinc finger matrin-type 3)

Decreased expression (62):
- H4C3 (H4 clustered histone 3)
- CFD (complement factor D)
- COL5A2 (collagen type V alpha 2 chain)
- ATP1B1 (ATPase Na+/K+ transporting subunit beta 1)
- CD9 (CD9 molecule)
- LBR (lamin B receptor)
- MBP (myelin basic protein)
- LPL (lipoprotein lipase)
- GOLM1 (golgi membrane protein 1)
- WWTR1 (WW domain containing transcription regulator 1)
- TMSB15A (thymosin beta 15A)
- NFIB (nuclear factor I B)
- ANXA3 (annexin A3)
- AKAP12 (A-kinase anchoring protein 12)
- CTSG (cathepsin G)
- FST (follistatin)
- FSTL1 (follistatin like 1)
- TARP (TCR gamma alternate reading frame protein)
- CDC42 (cell division cycle 42)
- ALDH1A3 (aldehyde dehydrogenase 1 family member A3)
- PHGDH (phosphoglycerate dehydrogenase)
- ELANE (elastase, neutrophil expressed)
- VPS72 (vacuolar protein sorting 72 homolog)
- CDCA4 (cell division cycle associated 4)
- IER2 (immediate early response 2)
- RHOBTB3 (Rho related BTB domain containing 3)
- USP1 (ubiquitin specific peptidase 1)
- PRKAR2B (protein kinase cAMP-dependent type II regulatory subunit beta)
- EIF5 (eukaryotic translation initiation factor 5)
- C6orf62 (chromosome 6 open reading frame 62)
- ADIPOQ (adiponectin, C1Q and collagen domain containing)
- ATF1 (activating transcription factor 1)
- EFNB2 (ephrin B2)
- KRT18 (keratin 18)
- TUBB3 (tubulin beta 3 class III)
- BTBD3 (BTB domain containing 3)
- ITM2A (integral membrane protein 2A)
- ANXA6 (annexin A6)
- PLIN1 (perilipin 1)
- SACS (sacsin molecular chaperone)
- DPYSL3 (dihydropyrimidinase like 3)
- TMPO (thymopoietin)
- BEX3 (brain expressed X-linked 3)
- CREB1 (cAMP responsive element binding protein 1)
- SYNM (synemin)
- VIM (vimentin)
- PHACTR2 (phosphatase and actin regulator 2)
- GAS1 (growth arrest specific 1)
- PRPF4 (pre-mRNA splicing tri-snRNP complex factor PRPF4)
- FHL1 (four and a half LIM domains 1)
- ADGRG6 (adhesion G protein-coupled receptor G6)
- TGFB3 (transforming growth factor beta 3)
- CILP (cartilage intermediate layer protein)
- GAL (galanin and GMAP prepropeptide)
- G0S2 (G0/G1 switch 2)
- PDLIM3 (PDZ and LIM domain 3)
- CTBP2 (C-terminal binding protein 2)
- TUBB6 (tubulin beta 6 class V)
- EGR1 (early growth response 1)
- ANP32E (acidic nuclear phosphoprotein 32 family member E)
- ANXA5 (annexin A5)
- CCNE2 (cyclin E2)
